Dnmt3a (DataSet_11_241)
Mus musculus, KnockTF

Method: differential expression after knockdown or knockout of a transcription factor or cofactor; direction is not given

Most changed genes, in the source's order (200):
Galr3, Syce1l, Mir1306, Klra22, Il4i1, Klra15, Pcdha3, Pcdha2, Pcdha1, Pcdha8, Raet1b, Klra18, Pira1, Mir291a, Pcdhac1, BC024139, Pcdha11, Pcdha6, Pcdha7, Pcdha5, Klra4, Mir293, Mir719, Ugt1a1, Snora26,
Snora24, Mir5122, Mir1893, Pira7, Pira4, Mir147, Gm5512, Atp6v0c-ps2, Rplp2-ps1, Ca4, 2810459M11Rik, Btg3, Hoxa2, Mir705, Fabp7, Hes3, Gm4841, Ptx3, Pitx2, Fndc3c1, Il6, Gdpd2, Pcdha4, Magel2, Csn3,
Acsbg1, Greb1l, Megf10, Stra6, Rxrg, Gbp5, Mmp25, Nos2, AW112010, Ubd, Cxcl11, Gm13580, Il1b, Hoxb13, Gbp10, Gbp11, Mogat2, Gpm6a, Pax2, Tmem54, Ca3, Marco, Tnfsf15, Hoxa4, Olig3,
Lcn2, Serpina3f, Rsad2, Saa3, Mx1, Ephb1, Cnr1, Jakmip2, Ifnb1, Hsd11b2, Gbp2, Ifi205, Oasl1, Cxcl10, Actc1, Zscan4c, Foxb1, Duox1, Ifit2, Dusp26, Prtg, Ttbk1, Lefty1, Serpinb2, Serpina3n,
Tspan32, Hoxa3, Ifna4, Peg12, Dcx, Shisa6, Dcc, Gcnt3, Ccl20, Il27, Sgcz, Hoxb2, Arid3c, Cmbl, Gbp4, Hoxa9, Spsb4, Sox3, Fam131b, Cdh22, 4933402J15Rik, R3hdml, Oprd1, Hoxa10, Kcnj3,
Col2a1, Ccrl2, Sdk2, Wt1, Cd69, Fat3, Sh2d4b, Tmem140, Ptpn5, Fgf15, Gbp6, Nkx2-3, Foxq1, Agtr1a, Cst7, Nxph3, Tal2, Il15ra, Zbp1, Egr1, Nlgn1, Cd274, Eif2s3y, Treml2, Fgf8,
Pcdh18, Il12b, Cwh43, Pla2g3, Megf6, Srms, Serpinb6b, Actn3, Wnt8a, Sox8, 1700028I16Rik, Bcl11a, Fpr2, Aurkc, Sla, Nipal1, Nkx1-2, Fam187b, Wnt7b, Clec4e, Gm16551, Sox21, Cdkn1c, Wnt3, Uty,
Rnaset2b, Batf2, Efnb1, Irx3, Tnf, Slamf7, Sall2, Vrtn, Pkdcc, Crabp2, Oprl1, Hoxa5, H2-T5, Zscan4f, Zscan4d, Col13a1, Tbx21, Iigp1, Rfx4, Sema3e, Aadat, Zic1, Cacng5, Cubn, Bcl2a1a
